# Down-regulated Genes In Cerebellum Of 6 Wk ATXN2Q127 Mice E-MTAB-6293

Organism: Homo sapiens
Source: Enrichr library HDSigDB Human 2021
Set type: gene signatures collected for Huntington's disease research
Resource: https://www.hdinhd.org/

Genes (359):
XK IL22 MTSS2 PLCB3 ASTN2 ACVR1 KCTD12 NOMO3 SHMT1 CEP76 KSR2 INPP4A FAM174B PPP4R4 MYBPC1 ARID1A STK17B HOMER3 FGD3 PTCH1 PCDH1 NAF1 NLGN2 TTLL5 ARHGEF33
ARFGEF1 RIPOR2 LHX5 SLC12A5 ARHGAP31 ITPR1 PCDHAC1 SOX3 FGF11 PRMT8 SPAG5 DACH1 ZDHHC14 ULK1 CELF2 MYO10 GFOD1 ZFPM1 SVIL RORA TMTC1 CORO2B CLIP3 EIF1 DPP10
DAP RAB3D COLQ CACNG2 WASHC2A NEK2 CACNA2D2 BSN CTTNBP2 KCNV2 ID2 CD47 CBL LINGO4 OTOA KCND3 DLG2 TSPAN11 PPP1R17 A1CF NOS1AP TMEM200B ZNF385A ITGAV KCNMA1
MDFI CPEB1 PSD2 ADAMTS3 GPR63 MTSS1 WASHC2C LHPP SPTSSB GRID2IP YWHAH NOS1 CHRDL1 HSPA12A POGK FGF7 PDE9A SYT7 IGFBP5 SVEP1 GPR82 KIAA1217 AFF1 BAHCC1 IPO5
PCBP2 FMNL1 LARGE1 SHANK1 CERK GABBR2 SKOR2 PDE5A CALB1 SPRY3 SCD RIPOR1 ZNF385C FEM1C TNC CEP126 SEMA7A STAC FBXL17 FBLN7 PCSK6 FAAP100 DISC1 HTR1B MLPH
SV2C NELL1 WNK2 MAST4 PCDHAC2 NPR1 PRRT4 WASF1 GRIK1 TRIM9 WASL TLCD3B POM121B FAM117A POLR2A HUNK ATP2B2 CABP7 KCNA6 DOCK4 PTPRZ1 BCAR1 CACNA1A MAP1A EIF4EBP2
PRRC2B PTPRR SRGAP1 ARHGAP5 DNER FSTL4 GABBR1 NOVA2 LIPH PPP1R1B WHRN LRRN2 HPCAL1 CELSR2 GRID2 LRP8 GAL3ST3 KCTD9 FUT9 GP1BB GPC6 STRIP2 ZMIZ1 UTS2B KCNC1
ATP2A2 SEZ6L TH TRPC3 CA8 MPLKIP SHISA6 FAM78B ATL2 ABHD15 ALDOC INSYN1 NR4A2 HIPK2 NWD2 TLNRD1 INPP5A ETV5 NPTX1 ZMAT3 TRIM67 GLDC CMYA5 ABI3BP PTPRM
KCNC3 MAST1 ACOT2 NAA15 TUBA8 PCP4 GPR171 KCNAB1 CNTNAP5 EPOR ITPKA SLC20A1 CYTH3 MPRIP ITGB6 NECTIN1 DOC2B NOMO1 TBC1D15 GABRA2 LGR5 SHANK2 NPTXR RGS8 TMEM102
ARHGAP26 CLMN SLC6A17 OSTN GNAO1 LRP1 TRABD2B SPATA46 WNT3 DVL3 GRIA3 VAMP2 WIZ ST8SIA1 ICMT XYLT1 UBASH3B PRKCG FBXL22 NAV1 FER1L5 SRL DAGLA PRKG1 CEP72
ADAM23 POM121 SOX9 ATP1A3 DGKH ESPN FAR2 CACNA1G KCNMB4 COL5A1 USO1 COX6B2 CACNB2 ARAP1 MMP20 RMDN3 SH2D4B NOMO2 MTTP ARHGAP20 UBQLN2 SPNS2 SCN4B DGKZ BEAN1
FRMPD3 SHC4 SLC5A1 CNTN3 SLC32A1 PCP2 SAMD8 OPN3 ANKS1B SPRY4 PTCHD4 SFRP2 SPTBN2 IREB2 SLC36A1 ATP2A3 SBK1 TRIM62 FOXK1 GDF11 SLC38A8 CLSTN2 COL18A1 SEPTIN11 TMEM94
LHX1 GARNL3 PLEKHD1 SORL1 ACOT1 B4GALNT3 CORIN ZFAND4 LGR6 ZBTB34 ZBTB33 LONRF1 RHOBTB2 POM121C FAM222A CSDC2 KLHL29 MEGF10 SLC1A6 CASQ2 HNRNPA3 TRIB1 CA7 IRF2BPL ANKRD33B
FOXP4 IMPG2 NHSL2 SESTD1 AGO2 ACVR1C PPP1R16B GCHFR EBF2 NEXN NR4A3 RAPH1 GNG13 NOG B3GNT5 ANK1 PEG10 ASB4 RNF152 DLGAP4 NOTUM ARHGAP32 CAMTA2 RNF19B FAM107B
KITLG MFHAS1 DPY19L3 PITPNM3 CPSF4L CHST8 PLXDC1 PLPP6 HDC

Study: E-MTAB-6293
